Gene list: PRKCB knockdown 96h A549
Species: Homo sapiens
Database: Enrichr library L1000 Kinase and GPCR Perturbations
Set type: genes differentially expressed after knockdown, knockout, mutation or overexpression of the named gene
Resource: https://clue.io/

Up-regulated or higher (300):
INHA PTPRU DMWD MRS2 ATP5F1D ZNF639 CEBPZ RBM41 ZBTB22 PDE4A CRYBB2 OR2B2 WHR1 LOC92249 EIF3K LOC100134713 CEP41 SHH NOS1 KCNJ5 INPP5E ADRB3 MGC2752 POU4F2 HOXA6
ACTL7A ESS2 CACNA1H SPAG8 H2BC21 FSTL4 MADD ITSN1 SAFB2 GRIN1 CNIH1 F11R KCNQ3 CCDC33 THRA P2RY6 GALNT3 C19orf73 ACP2 THPO DMTF1 HTN1 IDH2 KLHL22 TTC38
CXCR5 UBA7 OR10H3 OR52A1 TF SCNN1A IGSF9B TIAM2 P2RY4 ABCD1 PODNL1 TBX10 CLP1 NHERF4 EXOSC1 TASL RARS1 TUBBP5 MINK1 NEIL1 CCR4 TBX6 ASIC1 NDUFV2 HPCA
NPFF NEU3 SPACA9 SIGLEC9 ZNF205-AS1 CCDC87 GABRG3 FFAR3 DGCR2 PRY RAB30 TNIP3 MASP1 FPR2 HAPLN2 CACNG2 ACO2 ADRA2C TRIM21 CD22 FAM90A1 ALPK1 ZSWIM1 LOC100507619 CD2BP2
HPS6 KDSR S100A5 RUVBL2 SGK1 SPIN1 ULBP1 GTF2A1 KCNS1 TAB1 PDHX ERCC4 SLC39A9 KIR2DL4 LDOC1 G6PC2 EMX1 PMFBP1 MOB3B MAP2K7 FASTKD3 EIF4G1 SMC3 OCM2 ZNF770
HMX1 C5AR1 CRTAC1 CRLF2 STAT5A ZC3H7B TRMU OR12D2 FCGR2C RASGRF1 FILIP1L ELK4 CRHR1 CCDC57 CD80 UPK2 TRIP11 LILRA5 S1PR2 NAA40 ANKRD26 IL12B MYH7 BTF3P11 YIPF4
SLC17A7 SMAD3 LOC100131510 NTNG1 KIF25-AS1 PLEKHG3 CHAT SRF INHBC GNAT1 GABRD TSPAN8 EPS15L1 PVT1 MAPKAPK5 GPR75 UBE2L3 COA4 MECP2 PCDH11X RUSC2 TRHR PDX1 MUM1 IQGAP1
JPH2 GPR161 MAPKAPK5-AS1 HECW1 MTRF1L CMTR1 RPL14 PABPN1 DDO PCCA COX10 SPA17 TEX13B IARS1 PLA2G1B PACC1 PRR14 ABCF2 HSPA9 TGS1 ECSIT TAF1C RPUSD2 TMEM74B GPR21
BRIX1 MUC3B SLC2A6 STON1 EIF1AX ZKSCAN5 CSTB RAB3IL1 HBBP1 ZKSCAN3 GNRH2 LOC100272228 ZNF580 SNX27 ZNF355P MED20 GPR162 AP3S1 ATP6V1E1 MIER2 FKBP5 ZNF408 DRICH1 ATP6V1B1 PRPH2
PNPLA2 OSM DIMT1 IL2RG ADAP1 TCP10L NGDN CHST4 MED22 PCDHGA9 SPIN2A HDHD5 KIR2DS3 ALOX12P2 SLC35E1 CAMK2A SDF2L1 C6 FABP3 SLC10A2 RSU1 IL36R MDFI NR1H2 BCL2
OSBPL10 HHLA1 PKD2L2 KLHDC2 RCVRN ACTR5 FDPS DOT1L MTNR1A ATXN8OS DDX6 PTAFR EFNB1 LILRB1 PAX3 ADAMTS12 TXNIP OPRK1 DAPP1 PRAMEF12 MRPS18A H4C7 ATG101 HNRNPF IVD
ABCA11P ZNF335 CDADC1 FBXL18 MAGOH2P METTL22 PRAMEF11 WHRN HSD3B2 NDUFAF4 FARS2 BOLA1 PPP1R37 GDI1 PIM2 TAS2R14 NEUROD6 ENPP1 FKBP4 COX5A CDC5L PRAMEF10 GAST IFNA7 GBX1

Down-regulated or lower (300):
PRKN, UMPS, TBXAS1, KIAA0930, SIL1, ABL2, SOAT2, BRIP1, CENPT, MIR622, FAIM2, TBC1D22B, ZBTB7C, ZNHIT3, CLDN9, SLC35B1, OXSR1, TNKS, UTP20, HNRNPDL, EIF4G2, MDM4, SPRY2, CCDC9, VAT1,
PRKAB1, CTAG2, ORC2, IL22RA1, GAA, RAG2, DOK4, DDX10, HRH3, CKAP5, METTL16, ATP6AP1, TMEM115, DAPK3, POLR2D, NPHP4, TIAM1, GRB14, HNRNPK, SNTA1, DDX3Y, ORAI2, TUBA3C, EIF5, PAK4,
SRSF1, MYD88, YY1AP1, WEE1, RAB2A, MNMIP1, PLK4, HYI, RNF141, RRP12, EPB41L1, BCOR, EXOG, CRYBG2, ZMYM4, SERPINE1, SRSF7, EMSY, EXOSC2, LOC220077, BOK, DCTN2, HIVEP2, DNM1, PDIA2,
STUB1, NCDN, HTR7, TMC5, OXA1L, TOR1A, MC1R, ASAH1, SRSF3, MAP6D1, BRWD1, CAND2, MGAT4B, NIF3L1, SSR4, TUBA8, CCNT2, SPTB, ZNF696, HEXIM1, GJC2, DYRK1A, ALDH8A1, NPAS1, FAP,
UCHL1, ARID3A, CYTH1, PTGES, BNIP1, SEPHS1, LZTS1, NOP14-AS1, PGAP6, NBAS, ZNF385D, GTF2A2, NCBP1, KIF18A, ASPH, ATP8A2, TOM1L2, RAB3B, PC, MAB21L4, PALS1, HTR4, CAV1, SYNE1, STK11,
SNX4, MAP3K14, LMO7, SELE, CCDC85B, TBL1Y, ANXA11, LPCAT4, DDR1, TBC1D5, TGFA, SP3, BDKRB2, RGS9, WDR43, POMT1, GTF2H1, LOC399904, PAPSS2, HLCS, CLDN17, RAD51D, CD81, AVL9, ARHGAP10,
DIO2, DISC1, EIF2B1, TOP2B, TADA2A, CHST8, DVL1, HARS1, PEG10, COLEC12, SRP14, MRPL13, SMARCAL1, AZI2, LEPR, MLLT1, PEPD, EXOSC4, PRKY, ACVR1B, GLRX5, RABL3, DCAKD, NID2, RAD54L2,
NACA2, TIMM23, SPTBN1, BMPR1B, TIMELESS, PRKCA, USP25, MAX, PRPSAP2, BAZ2A, OSBPL3, TRIM37, ABCA12, FBN1, LHX5, RNF126, DOCK6, VPS26C, AXL, ITGB5, LRRFIP2, ACSM1, ENOPH1, MATK, PPL,
TSPAN3, CSK, MLX, FAU, DDAH1, HNF1B, TOP3A, SARAF, HERC3, PDE6G, SLC2A1, BBS7, LANCL2, CAPN1, RNFT2, MEX3C, SPP2, CUL4A, MLH1, CAB39, KPNA5, WWC3, PAK2, PFKFB3, ITSN2,
UBTD1, GPR132, ZNF613, TTC22, PACS2, ATP5ME, CACTIN, KCND2, H6PD, RBBP4, VAC14, APTX, CAD, HKDC1, USP39, SNRNP27, PDGFRB, SFRP5, IER3, ATP2A1, LOC254896, TLK1, VTI1B, DBR1, TCF15,
LMNA, N4BP2L1, PPIB, TAF15, HIC1, CYTH2, POLR2L, ALDH3A1, LIMD1, CLCC1, HUS1, TUBA4B, UQCC1, LGMN, PPIEL, SLC25A40, PUF60, SCGN, DGKD, BUB1, ATP13A2, ANXA7, NAA16, VAX2, GRM4,
ELOVL1, PIDD1, KRT1, PELI2, MRE11, NOP10, ARL2, SSTR1, KREMEN2, ADGRE1, GRAP2, GABPB1, SON, CCDC93, AKR1B1, LMTK2, DHX57, SYT5, EVPL, MON2, SNRNP200, NT5M, CHST11, XRCC5, MAGEL2
